Organism: Homo sapiens
Source: Harmonizome dataset LINCS L1000 CMAP CRISPR Knockout Consensus Signatures
Set type: gene perturbation
Association: gene-gene associations by differential expression of gene A following perturbation of gene B
Measurement: gene expression by L1000 assay

Increased expression (250):
IFI27, CXCL14, KRT14, TNFSF10, SNX11, HSPA1A, CHEK2, KRT17, IFIT1, IFI44L, SERPINB5, CA12, CRYAB, AMDHD2, KRT16, IFIT3, AQP3, KLF4, GPRC5A, SCGB2A2, MT1X, SLPI, RND3, MT1H, CXCL8,
EMP1, GPX3, AIM2, TXN, S100A2, CXCL10, ISG15, MT1G, SFN, FABP5, DUSP5, CEACAM1, PLAAT3, EPHB2, MX1, ASS1, MT1E, IER5, TMEM176B, OASL, RRAGC, MT1F, HTATIP2, MALL, SPINK5,
EIF1AY, MARCKS, SERPING1, RELB, KRT5, MT1HL1, PI3, KLF6, IGFBP4, THBD, KRT6B, DDX3Y, KDM5D, TRIM29, MET, CDKN1A, HMOX1, ABLIM1, SPRR1A, INHBB, LAMP3, ADM, TPST2, IFI44, H2BC5,
ARMCX3, EZR, SASH1, TMEM45A, ZMAT3, HSPH1, HOXB7, OLFML2A, SPRR1B, LGALS4, LAMB3, PLVAP, ACKR3, CCN2, SPRR2B, NNMT, AKR1B10, LAMC2, MAB21L2, IFI6, SAT1, ZG16, NFKBIA, IL6, MAFB,
CH25H, EGR1, EBI3, FOSB, IFIT2, GADD45A, STAB1, MT2A, RUNX3, IRF7, SLC2A1, KRT23, ISG20, RPS4Y1, C1S, LIF, TP63, DAAM1, CST1, CLEC3B, GPR137B, HOPX, CD40, TACSTD2, HNMT,
CBX1, TMEM176A, LIMA1, FNDC3B, LY6D, PTGER4, HSPA6, CDK7, ATF3, ZNF706, TNC, FEM1C, CLTB, C1QB, ARMCX6, FHL2, KLF5, BIRC3, BATF, CRK, MGLL, MAPK6, C21orf91, FCGBP, KRT6A,
PLK2, BCL3, MAFF, PITX3, SWAP70, BIK, TICAM1, LAMTOR3, FABP4, RFTN1, SNAI2, DDX21, MIR22HG, TMEM140, TCIM, CST6, DNAJB9, LMNA, OAS1, COQ10B, GOLT1B, SERPINA3, OGFRL1, PALLD, POSTN,
DSP, CCL4, CLCA4, SPINK2, LSM5, GADD45B, LRRC32, HOMER1, SCGB1D2, KRT15, KRT10, CXCL13, RSAD2, CTSV, CYB5A, CMAHP, H2AC6, ABCC3, PFDN2, SLC26A3, DNASE1L3, NOTCH3, CDH3, NTRK2, PITPNB,
MXRA5, DUSP10, SP110, PLIN2, CCL13, ITGB4, HEATR1, GTF2B, MYO1B, DUSP2, GBP1, CASP7, SLC1A1, PRSS23, TM4SF1, STC2, CXADR, SRGN, TGFBI, PPA1, SLCO2A1, CCL22, TPD52, PUF60, GRAMD2B,
RAB9A, UPP1, KRT7, MYC, KRT1, TRIM22, DSG1, ZNF281, MRPS30, TYMP, TENT5A, ANXA2P2, GGT1, REEP5, ARHGDIB, CDHR1, CDH6, EIF5, EGR3, PLA2G2A, DSG3, SLAMF1, SAMD9, GPX2, KLHL24

Decreased expression (250):
GAPDH, SNCA, AKR7A2, PLN, CPE, XIC, GREB1, NTS, CADPS2, SLC6A8, WT1, DPYSL3, PCP4, TMEM158, ELANE, PRDX2, PRTN3, IFRD2, LYZ, DLK1, OGN, PDGFC, TPM2, PEG3, PBX1,
EIF5A, MPO, RRM2, MYO5C, SORL1, DPYD, TARDBP, CSGALNACT1, SVIL, NLGN4X, FHL1, PRKCA, PKD2, MYBL1, SLC35E2B, WASF1, SMC1A, CDKN2C, MEIS2, CDC42EP3, NUSAP1, HBD, H2AX, TARP, H1-10,
SERPINA1, ALB, NPTX2, RNF144A, RHOBTB1, CROCCP2, CKAP4, MAMLD1, SLC47A1, CPVL, SPARC, NR2F1, SFRP4, PLA2G4A, MS4A3, ACP3, ZFPM2, ALOX5, DES, FCN1, GPRASP1, MNDA, DHRS2, DCXR, TMSB15A,
S100A12, OLFM4, TCEAL2, EEF1A2, SYNGR3, ADGRG6, NQO1, TUBA1A, DNMT3A, PRKAR2B, PACSIN3, AURKB, KLHL23, FGFR3, DHCR7, ACAT2, MBD1, ITGA4, CSF3R, DDHD2, CCNA2, SAXO6, COL4A5, FASN, LTA4H,
SYT1, PTPRD, HADHA, ATP1A2, PPP3CB, ANXA6, ARRB2, ZNF652, FXYD6, SLC2A4RG, STON1, SV2A, PPM1H, IDH2, ROBO1, CETN2, DNTT, RAD51AP1, BIRC5, NCAPD3, ADAM22, CHKB, AHSP, ZNF512B, RNASE2,
CST3, RBM38, DLGAP5, GULP1, PIEZO1, NCAPD2, FANCL, CX3CR1, PGD, LGR5, SNX1, TSPYL4, LRRC17, IGLL1, F5, GYG1, KIF15, ALDH1A1, KRT18, KANK2, KIF18B, CEACAM8, ANP32A, IFITM3, ACSM3,
PDGFRL, OIP5, MAGED1, HYOU1, GET1, IFT81, CSAD, B4GALT6, ISYNA1, HMBS, EIF2S3, IARS2, SMARCA1, LCN2, MN1, GSTA1, PSRC1, ORC1, HMGB3, AFP, BCLAF1, ERLIN2, CCNF, SALL2, H1-0,
HMG20B, PRPF8, PADI4, S100A8, GABBR1, ABHD10, VANGL1, BEX1, ATP2A2, NACC2, DEFA4, LMNB2, HNRNPA3, POMZP3, COL4A6, UNC119B, MAP3K5, PCSK1N, TCFL5, RNF130, FBXO21, PITPNC1, PLLP, ANP32E, MSLN,
HIRA, KLF3-AS1, TSPYL5, PDIA3, PRUNE2, FAM111A, IMPA2, PAFAH1B1, QPCT, ALDOC, EFNB3, MCUB, FBXO5, ACAD8, NIBAN1, SLC44A4, UQCRC1, BPI, ACP6, ZCCHC14, ALDH1A2, HDAC4, E2F8, TMEM35A, GYPC,
CILP, TSPYL1, ALDH5A1, KIF11, PFKM, PRKACB, PPIB, CLSTN1, GMPR, DNAAF5, NEIL3, FOXM1, AZU1, VCAN, GCHFR, SPC25, ZNF204P, PCSK1, GUSBP3, PLCB1, TFAP2C, SNX10, CPOX, NPM3, NBL1

Gene set: TPBGL
trophoblast glycoprotein-like.  (NCBI Entrez Gene Database, 100507050)
Link: https://ncbi.nlm.nih.gov/gene/100507050
